Brompheniramine
Homo sapiens, Enrichr library LINCS L1000 Chem Pert Consensus Sigs

Set type: genes differentially expressed after treatment with a drug or compound
Resource: https://maayanlab.cloud/sigcom-lincs/#/Download

Up-regulated or higher (249):
ADD3, ADIRF, AFM, AGTR1, ALB, ALDH8A1, ALDOB, AMBP, ANGPTL3, ANO1, AOC1, APCS, APOA1, APOA2, APOLD1, AQP9, ARG1, ATP1A1, ATP9A, BASP1, BEX3, BHMT, C1R, C1RL, C1S,
C2, C3, C5, C9, CA12, CANT1, CBFB, CD320, CD81, CDH1, CDH11, CDIPT, CEACAM1, CEACAM5, CEACAM6, CEACAM7, CFB, CFH, CFHR2, CFHR4, CFI, CH25H, CHAC1, CHI3L1, CMTM6,
COL10A1, COL11A1, COL9A2, COMP, CP, CPB2, CPM, CPS1, CRABP2, CRISP2, CRISP3, CRP, CST1, CXADR, CXCL14, CYP2C8, CYP2E1, CYP39A1, DACH1, DDAH2, DDX3Y, DPYS, DPYSL3, EIF1AY, ELF3,
EMC2, EPHB2, ERBB2, ERG, ERLIN2, ETNPPL, EXT2, EYA2, F13B, F9, FABP1, FAP, FBXO11, FCGBP, FGB, FGFR3, FGG, FGL1, FNBP1L, FOLR1, FOXA2, FZD10, GALNT1, GC, GGH,
GJA1, GJB1, GPX2, GREM1, HDAC1, HDGF, HOPX, HP, HPD, HPR, HPX, HSD11B2, IFITM1, IFITM2, IGFBP1, INHBE, INTS8, IRS2, ISOC1, ITGB1, ITGBL1, ITIH1, ITIH3, JADE2, KCNQ1,
KDM5D, KLF5, KLK11, KLK6, KNG1, KRAS, LAMP1, LASP1, LDOC1, LEFTY1, LEPR, LGALS4, LGR5, LRRC17, LTBP2, MAGEA3, MAGEA6, MAGED2, MBL2, MECOM, MMP11, MMP12, MPPED2, MSLN, MT1E,
MT1G, MT1H, MT1X, MVP, MYRIP, NAV2, NCOA2, NEDD9, NINJ2, NNMT, NOX1, NUPR1, OLFM4, OVOL2, PAH, PCK1, PDGFD, PDGFRA, PDGFRL, PDIA3, PDK4, PIP4K2B, PIPOX, PKP2, PLAG1,
PLBD1, PLCB1, PLEKHA5, PLG, PODXL, PRKAR1A, PRKCI, PRRC2C, PTCH1, PTDSS1, PTPRA, PTX3, PUF60, RABGAP1, RAD21, RAP2A, RASSF2, RNF43, ROBO1, RPS4Y1, RRAD, S100P, SARAF, SCNN1A, SDCBP,
SERINC5, SERPINC1, SF3B3, SFRP4, SLC12A2, SLC19A2, SLC22A1, SLC38A4, SLC39A8, SLCO1B1, SOD2, SOX17, SPINK1, SPON1, SQLE, SRGN, SYBU, TBCB, TCIM, TFCP2L1, TFF1, TFF3, TFPI, TLE1, TMEM176A,
TMEM176B, TNFRSF1A, TNFSF4, TNS3, TOB1, TRIM22, TSC22D3, TSEN34, TSPAN12, TSPAN14, TSPAN6, TSPAN8, UBQLN2, UGT2B17, UGT2B4, UQCRB, USP7, VTN, WDR7, WNK1, XK, YTHDF1, ZBTB20, ZNF185

Down-regulated or lower (243):
ACAD8 ACAT1 ACP6 ADA ADAM28 ADCY1 ADGRL2 AKAP12 AKR1B1 AKR1B10 AKR1C1 AKR1C2 AKR1C3 ALDH1A1 ALDH1A3 ALOX5 ANGPT1 ANPEP ANXA1 AP1S2 ARHGAP29 ARMCX1 ARPP19 ASPH ATF3
ATP5MG ATP5PF AXL AZGP1 B4GALT6 BIN1 BLNK BTG3 CAV1 CAV2 CBX6 CCDC86 CCNB1IP1 CCNE1 CCR7 CD36 CEMIP CFD CHEK1 CHGB CHI3L2 CHRDL1 CIAO1 CIB1 CIDEC
CITED2 CLC COCH COL4A2 COL6A1 COMMD8 COQ8A CORO1C CPA3 CRYAB CST7 CSTA CTSG CUX1 CXCL1 CXCL13 CXCL8 CYP1B1 CYP26B1 DAB2 DHDDS DHRS9 DKK1 DLAT DLD
DMXL2 DNAJB9 DNAJC9 DNMT1 DUSP5 EAF2 EAPP EGLN3 ELANE ENDOD1 EREG FAM3C FCGR2B FDX1 FHL1 FHL2 FLRT3 FOSL1 FRZB FUCA1 G0S2 GALNT14 GEM GLS GNAI1
GNAS GNG11 GOLGA8A GPX3 GRK5 GULP1 GYPC HAUS3 HDAC9 HDDC2 HLA-DOB HLA-DQA1 HLA-DQB1 HMOX1 HOMER3 HOXB2 HOXC6 HS3ST1 HSPA8 IDH2 IDH3A IER3 IER5 IFT25 IGFBP3
IL13RA2 ISG15 ITGB3 ITPR1 JAG1 KCNJ16 KIF14 KLF6 KRT19 KYNU LAMP3 LCK LILRA4 LIMA1 LPXN LTF LYZ MAMLD1 MCAM MCM10 MCM5 MCM6 MCOLN1 ME2 MEF2A
MEF2C MICALL1 MRPL33 MRPS16 MRPS2 MS4A1 MX1 MYBPC1 NAMPT NBEA NCAM1 NCAPD3 NDUFA6 NELL2 NFATC3 NGRN NKX3-1 NOP10 NPY NR2F2 NRP1 NXN OAT PARP2 PCLAF
PCNT PDP1 PFKP PHYH PIK3R1 PIP PLAC8 PLAUR PLK2 PLN PMM2 PMP22 POLR2L POMZP3 POPDC3 PRDX2 PRKAR2B PROM1 PSMB9 PTPRM RAB38 RAC2 RASA4 RBMS1 RDX
RGS10 RHOB RRM2 RTN2 S100A10 S100A7 S100A8 S100A9 SAMD4A SC5D SCYL2 SDHAF3 SEMA3C SERHL2 SERPINB2 SERPINB9 SLC27A3 SLC5A6 SMURF2 SRC SSX1 STUB1 STX1A SYNM TAGLN3
TBC1D8 TBC1D9 TFPI2 TGFA TGFBI TIMM8B TIMP2 TMSB15A TNIK TPRKB TUBB2A TUFT1 TXNDC9 UCHL1 USP16 VAMP8 YWHAH ZNF423
